GSE95077 1 V 4 AMILORIDE HUMAN
Homo sapiens, Enrichr library RummaGEO DrugPerturbations 2025

Study: GSE95077
Set type: genes differentially expressed after treatment with a drug or compound
Resource: https://rummageo.com/

Up-regulated or higher (1073):
FOXRED2, ZNF789, BCO2, SNAP29, NAT9, BAZ1B, MRRF, METTL16, ACTR5, ZNF26, PRIM2, CNDP1, RRP8, AP5S1, ITGAE, ZNF43, MRI1, EYA3, PCDH7, PIGH, POLDIP3, FEM1C, RSRP1, BOD1L1, TTC12,
CBLL1, TJAP1, METTL1, H1-5, COMMD6, NELFCD, CFAP68, ST20-MTHFS, DUSP28, CRAMP1, LSG1, METTL23, CEP89, SORL1, CYB561A3, NBPF11, LCOR, PRKAG1, UIMC1, PSPN, DNAH1, PIK3IP1, CCNDBP1, WDCP, ZNF664,
LILRA6, NT5C2, COQ8B, WHAMM, CYP20A1, THTPA, EIF3A, RAD51C, TSNAXIP1, ODAD4, GATD1, WNT5B, SLC25A23, BCS1L, SPPL2B, PLD3, TPCN1, MEIG1, H2AC6, DDX43, HDDC3, EME2, ZNF559-ZNF177, GABRP, ZNF19,
CCDC150, CTR9, PRMT2, H2BC21, ERBB2, SART3, DNAJB7, BAIAP3, CNKSR1, MED20, NPIPA8, ZNF862, BRD7, MRFAP1, MC1R, CCDC137, CCDC142, THOC1, MUC20, WDR45, DMPK, IP6K1, ZDHHC4, TMEM106B, TTC23,
CBX5, RLIG1, POLR2J3, GNL2, ERCC6, ZNF783, ZNF585B, SIRAL1, NEK9, LEFTY1, TAF12, ANKS3, BCAS3, C12orf76, VSIG10, FREY1, UNC5CL, GUCY1B1, TMPRSS13, PRPF40B, SMG5, HNRNPR, CHST2, ODF2, EZH1,
SAXO2, ZNF497, POLE4, SERPINA2, TP53I3, TIMELESS, AGAP6, FOXE3, C6orf163, HINFP, YAF2, CRCP, DHFR, ZNF251, RDH5, OVGP1, FBXL2, CYB5R5, SLC25A38, FBXO4, ZNF844, ADAMTS9, TRIM66, TEPSIN, DRC2,
ENDOV, ING4, STAM2, MTRR, RIMS3, USP54, FAM229A, DNTTIP2, DROSHA, ATF6B, MTFMT, TINF2, CEP72, SIRT7, STK17A, USP40, NPIPB11, TSSK6, KRR1, CLCC1, ZNF566, BLTP2, CASP8AP2, TMEM50A, ZNF776,
MTMR3, ZC3H14, TIGD1, BCDIN3D, AMN1, ZFC3H1, LRRC61, PWWP3A, MORN1, TKFC, GSTZ1, SLC9A8, HOOK2, DDIAS, ICE1, CYGB, HERC6, SFPQ, RFESD, CDCA7, FAM241A, CFAP53, ARR3, BBS1, DNMT1,
DDX60L, APOBEC3F, NCAM1, ARHGAP6, AGBL2, SRD5A3, SEMA4F, CCDC92, SETD2, TTC4, GTF2IRD2B, GLYR1, COL11A2, PRP4K, NDOR1, SCYL3, METTL14, ACAD11, CMTM6, CDADC1, UBE2D4, ZP3, SAMHD1, SERPINI1, PRPF3,
CSNK1E, PIPOX, TMEM187, TMEM86B, IFT20, PEX39, SFI1, TXLNA, PTP4A2, GRIPAP1, NBPF4, TRAPPC2, MAP3K7, STXBP3, NBPF20, ZFP90, TMEM140, CFAP69, TLR1, APTX, TONSL, DIPK2A, TAF15, MAPK11, DIMT1,
LNX1, PDRG1, HSPA12B, BRCA2, ZNF480, HIF1AN, CUL9, RPL22, CHST12, CLEC1A, HID1, UNC119B, DDX39B, CEP95, ZNF510, RANBP10, DIABLO, SLC9D1, GGCX, DEK, FGD6, CHEK1, BUD31, BEND6, CCDC17,
CES5A, SH3GLB1, ERI1, MTSS1, GOLGB1, NFAM1, SAXO4, OGA, FTSJ3, GSDMB, CFB, MRPS14, MRNIP, BAG1, SAP30L, PCDH9, TMEM87A, ZNF33B, DRC3, ARSA, H2BC4, TGM1, AMACR, SETD6, PRKRIP1,
NUTM2E, DNAJC9, SRR, THUMPD3, FAM193B, HPD, GTF2H3, VEZT, H2BC15, SPECC1L, UBXN2B, INTS7, VPREB3, MTERF3, CABP7, POLR2K, FOCAD, NUTM2D, CD2BP2, H2AC4, MZF1, SF1, LRRC4B, TNXB, SPEF2,
CHCHD7, RNF39, TRIM56, TSPO2, CPSF1, CHRNA3, ITIH4, ZNF713, MYO5A, SLC10A5, PARP12, TRIM16, MIMS2, H3C13, CSH2, CKLF-CMTM1, GPR156, TMEM14A, CLDN5, EMSY, ADCK1, GPHRA, CFAP70, ELMOD3, STRADA,
TBCCD1, XRCC3, STX1A, HS1BP3, RLN3, CDKL3, LNP1, RBM28, CTNND1, H2BC9, DPH3, ADPRH, C11orf71, C19orf25, C2CD3, CRTC1, KIAA1143, SRRM2, LIAT1, H3C7, FBF1, GUCA1B, PHOSPHO2, RALA, TOP3B,
METTL25B, H1-10, IFI27, NIPAL2, FAM120B, WARS2, IFRD1, C12orf60, H1-3, ZNF740, UBFD1, DRP2, ZNF197, DCAF1, PITHD1, NMNAT1, SYCE2, RNASEH2C, JAK3, INSYN1, CATSPER3, CALM1, ZFR, RER1, EFCAB5,
SLC38A1, CCDC9B, PMS2, EME1, BRD2, CEP15, STIMATE-MUSTN1, STEAP1, NUDT16, BRCA1, NPIPB3, MED22, H2AC11, DND1, TECPR2, ZNF550, MITF, ZDHHC3, IFT88, MECP2, EFR3B, SNRNP48, LRRC23, ORMDL1, SULF1,
CRISP2, ARV1, HIVEP1, PPIP5K1, NUB1, LARP7, AP3M2, C1orf162, WDR17, POPDC2, IL18BP, SAYSD1, PGA3, NBPF14, SLC35A2, KATNIP, CTNS, SCGB3A2, RANBP2, BORCS7, TPGS1, MGME1, RTN3, PAFAH1B1, DDX55,
SLC30A6, YIPF1, RFTN1, ZZEF1, MAPKBP1, C20orf96, SEC31B, YY1, PHLPP2, GBA1, SELENOW, NKAPD1, RABIF, HGSNAT, ARMC1, XPR1, CFLAR, SUGP2, COMMD2, LRRN1, ABCC10, PTPN23, ZMYM1, TRPV1, ABHD14B,
LAMB1, LUC7L, CLCN6, GRIN2C, MAN2C1, SETD1B, CALML4, CLK4, PKHD1, DNHD1, WDR55, AP3B2, SLC9A9, DCUN1D2, TMPRSS9, ZNHIT6, IZUMO1, IFFO1, ZNF814, TMC4, LYRM2, LTB4R, PLA2G4C, TMEM91, WRAP53,
RFFL, SLC26A2, AOC3, IQCN, GON4L, QTGAL, BBS4, ABTB1, SPA17, LPIN1, KATNAL2, CHTF18, TEX261, FAM13B, PPP2R3C, TRMU, ZSCAN5A, MAPT, NDUFAF7, BTK, PSMA8, DDX5, OTUD7B, MOCS2, PHKG1,
PCNX4, RABL2B, TMEM80, INAFM2, TMEM209, RBL1, ZNF665, VIM, WDR31, SLC35A1, PIGL, RABL2A, ZSWIM8, NPIPA5, CTU1, GINS4, DZANK1, BICRAL, KCNAB3, DNAL1, RIPOR2, MAU2, DUSP12, PLA2G10, NPIPA2,
TMEM191C, FAM24B, CNPY4, ACD, STEAP2, LZIC, MCRIP1, IRF7, RGPD3, IER5, DACT1, HDAC6, PTCH2, PLCE1, DCAF4L1, RAB6B, SETD4, ABCB8, TTC21A, NPTXR, RAB9B, TTC14, YBEY, CCAR1, COL5A2,
SRSF5, ANKRD12, CCS, FAM149B1, TAS2R14, LTO1, TSSK4, DCAKD, KHDC4, H2AC20, COLQ, DHFR2, ZNF512, GTF2H2C, LRRC39, NR1I3, CASP5, DNAL4, ABITRAM, TNFRSF13C, RNASEH1, LRRK1, ERV3-1, PAPLN, GDAP1,
STIM2, NFKBIZ, KCNAB1, SUPT4H1, RNF207, CCDC57, DRC10, MCMDC2, GOSR2, KRI1, MARF1, MTCH1, NPIPB5, TTC23L, MYLK4, EXTL2, KLHL27, NBPF6, STOML1, SMOX, ADAM28, ISCA1, MCM9, ZNF559, ZNF528,
TRPM7, TMEM184C, RAD51, NBPF12, LAIR1, ZNF845, KIAA1549L, ASNS, SSTR2, KLC1, NOSTRIN, SLC15A2, ACRV1, BBS10, AKR1A1, ABCA7, AP4S1, MTG1, MAPDA, LY75-CD302, PDCD6IP, DNAI4, GPATCH8, PRPF38A, PMVK,
PDPK1, LMOD3, ARHGAP21, MFSD12, NFKB2, VASH1, SYT12, CBX6, UPF1, POLE, SLC25A3, LHPP, IDUA, RBBP8, TSPOAP1, PTGER4, ARIH2, NOP58, NFE2L1, WDR5B, AHNAK2, TAF9, FER, RAX2, TRIM73,
EVI5, IFT43, ETFRF1, ASIC3, ACSF2, NPIPB4, CCDC159, MKKS, CCDC102B, CXorf38, COLEC11, WHR1, FAM168B, TMEM192, CRABP2, MED29, SGCB, CYP4V2, NBPF3, PIK3C3, IDNK, PRRC2B, KANSL3, NBPF10, RBM15,
IL6ST, ZSCAN12, KLKB1, FAM120C, RNFT2, ZNF79, YPEL1, CENPU, VPS45, THBS3, SRSF6, AP3M1, ALG11, INTS15, MST1R, WIPF2, RPA3, ZNF726, TEX10, BCL11B, DUSP6, PLGLB1, FIZ1, SEC22B, CMTM1,
UPK3BL1, NUTM2B, HNRNPC, NR1H3, SMG1, RNF20, MMP14, ICMT, SMIM10L1, MYH10, CLN5, FAM217B, GSDMD, TCF7L2, VAPB, CLDN15, TMEM175, CTC1, ZFAND2A, RECQL4, FASN, NOTCH2NLC, HEATR5B, ACSS1, ELAC1,
CLHC1, FGFBP3, FANCL, ACAD10, CTRL, DUS4L-BCAP29, TUSC3, PILRB, RBP1, TUBA1A, GTF2H4, SLC38A12, MED31, ASRGL1, YJEFN3, SRRM3, MRS2, CHMP7, GOLGA4, WDR70, FCSK, ASXL3, PATE2, TRAPPC8, ANKRD54,
STK16, BECN1, FABP2, CFAP44, UCK1, HAP1, ABCA10, PANK2, FZD8, TAS2R5, NRIP1, KLRG1, FANCD2, CEACAM19, LIN9, AGER, DENND2B, TYK2, ROBO2, MBD4, CCDC157, CA14, ERCC1, DYRK1B, CES4A,
MXD4, BORCS8-MEF2B, COG8, GRIA4, ST7L, OCEL1, ARID3C, CCDC81, H4C15, SRCAP, NASP, KANSL1, ANKRD11, RNF216, EFCAB11, F2R, PRR22, ZNF605, ZDHHC11, PACRGL, EFL1, CDH26, SPPL2A, CLSPN, UNC5D,
UMAD1, SMIM7, ARMCX5-GPRASP2, THADA, PCMTD2, KCTD7, EIF2B2, SELENOO, C1RL, NAA40, NAA80, HNRNPH1, DMGDH, PACS2, MTHFD2L, DMAP1, ERVK3-1, ADA2, TLE1, H2BC5, TMPPE, EMC3, EXOSC2, OTUD6B, IFT27,
WDR81, KCNA7, EFNB2, CSNK1D, NDUFAB1, SRRD, LRRC63, SEMA6A, C6orf89, RBM39, RAB24, ZGLP1, FBXO39, CCDC66, TMEM269, RPL7L1, DCTN5, CENATAC, RNF10, DEMA1, TMEM222, ACYP2, KIF9, SLC39A14, SAFB,
AOC2, NAV1, PIGG, PATL2, ARIH1, PPP1R3E, PAXBP1, KCTD21, AMY1C, TMEM183A, DYNLT2B, RNF19B, IKBKB, RECQL5, ZNF473, NDC1, ZNF493, DDB2, CYBB, PLAT, TMBIM6, H1-2, TCAIM, PCNP, DHDDS,
NPL, ZSWIM7, ZNF75A, INTS4, CLSTN1, ARMC10, FKRP, SH3BGRL, LENG8, GP1BA, MYH3, SNX19, SPSB2, RASSF4, CEMP1, TDRKH, CCDC30, C8orf33, ALAD, C21orf58, PHKG2, SH3D19, USP36, ZNF442, PARP6,
CDCA5, TSSK3, LYSET, DPH1, NPIPB7, CCDC25, EIF3CL, CTSF, STMP1, ATF4, DGCR6L, ATAT1, SAFB2, TXLNB, ZFYVE27, NPIPB12, ATP5IF1, TTC17, FAM161B, ADCK5, CHMP4B, EIF1, BCL2L11, EIF4G3, STOX1,
ANAPC11, FAM120AOS, RFX5, RPS6KB1, C9orf152, GJA1, DRC9, REC8, RIBC2, CNBD2, MTRF1L, SYNE2, NEK8, DRC8, WDR13, TELO2, C21orf140, TRMT61A, PRPF4, FILIP1L, NOTCH2NLB, ATP2B1, PLGLB2, CHAF1B, USP11,
ATAD3B, MTERF4, HSBP1, LEAP2, CLEC7A, HSD11B1L, COA1, H2AC19, SAR1A, ZEB2, SLFNL1, NLRP1, TRIM74, SLC4A2, ZNF333, ERI2, BOLA2-SMG1P6, CSKMT, YJU2B, NIT1, SCART1, BRME1, SLC9B2, SOX15, SULT1A3,
ATG4B, FMO5, PCBD2, ACMSD, PROC, CD8B2, SRGAP2, TNPO2, PTGR2, HNRNPUL2, CCDC146, C10orf143, ZNF136, GBA2, GLB1L, CDC5L, PRDM4, PCDH12, ZWILCH, GPRIN1, FUBP1, PREPL, CPT1B, CPSF7, NME6,
SHFL, RBM8A, ZSCAN30, NAPEPLD, METTL3, EFHC1, ZNF232, SNX32, DGAT1, GABPB2, SDCBP2, MMP13, FAM89B, ISCU, SPMIP1, DPY19L4, CFAP126, TMEM218, ZNF589, KIAA1217, ATP6V1E2, CYRIB, BACE1, AARD, MAT2A,
ZCCHC18, VAMP4, GPT, RGS5, PIGZ, IFT52, NFKBIA, RIPK1, H3-3B, IFT140, AP3S2, MS4A4E, SPATA33, NRBP2, RASSF1, GSTA4, UNC5C, TLCD3B, ERCC3, ZMPSTE24, TMSB15C, MRPS21, ASB14

Down-regulated or lower (905):
AASS, ABCA2, ABCG2, ABHD16A, ACAP3, ACKR4, ACLY, ACP3, ACSL5, ACSS2, ACTN1, ACTR3, ACY1, ADA, ADAM15, ADAM23, ADAM9, ADAMTS1, ADCY7, ADD3, ADGRE2, ADGRG5, ADGRL1, AEBP1, AFF1,
AGBL5, AHCY, AHRR, AK1, AK4, AKNA, ALCAM, ALDOC, AMPD1, AMPD2, AMPD3, ANGEL1, ANKRD30A, ANKRD34A, ANKZF1, ANLN, ANP32B, ANXA11, ANXA4, AP3S1, APBA2, APELA, APLN, APP, AQP3,
ARHGAP23, ARHGAP27, ARHGAP30, ARHGAP33, ARHGDIB, ARHGEF2, ARHGEF25, ARHGEF39, ARID3A, ARID3B, ARK2C, ARL10, ARPC2, ARRB1, ASIC1, ASL, ASPNAT, ATAD2, ATP2B4, ATP5F1B, ATP5MC1, ATP8B2, ATRN, ATXN1, ATXN10,
AURKA, B4GALNT4, B4GALT2, B4GAT1, BATF3, BCAT2, BCKDK, BCL9L, BCR, BHLHA15, BHLHE22, BHLHE41, BLMH, BMP8B, BNIP3L, BTBD3, BTN3A2, BTN3A3, BUB1, BUD23, BZW2, C12orf75, C6orf136, C8orf88, C9orf40,
CA8, CA9, CACNB1, CACNB3, CAMK1, CAMKV, CANX, CAPN1, CARM1, CARMIL2, CARS2, CASP10, CASP6, CBFA2T3, CBX3, CCDC74A, CCL2, CCL3, CCL3L1, CCL4, CCNA2, CCNE1, CCNF, CCNI2, CCR1,
CCR2, CD247, CD28, CD48, CD55, CD74, CDH19, CDHR1, CDK5R1, CDK6, CDKN1C, CDON, CELSR1, CEP43, CFDP1, CGREF1, CHCHD10, CHCHD6, CHD3, CHDH, CHODL, CHST14, CHSY1, CHSY3, CISH,
CKAP4, CKB, CKLF, CLCN2, CLIC2, CLMN, CLPTM1L, CLPX, CMIP, CMTM4, CNIH2, CNN2, CNOT11, CNTN1, CNTNAP1, CNTROB, COCH, COL19A1, COL24A1, COMMD10, CORIN, CORO1B, COTL1, COX11, COXFA4L3,
CPNE2, CPXM1, CRACR2B, CRELD2, CSDE1, CTDSPL, CTDSPL2, CTHRC1, CTPS1, CTSS, CUL4B, CXADR, CXCL16, CXXC1, CYBC1, CYFIP1, CYFIP2, CYP1B1, CYP51A1, CYTL1, DAPP1, DARS1, DARS2, DBN1, DBNDD2,
DDHD2, DDN, DDTL, DECR1, DENND1C, DENND2C, DENND3, DERL3, DHCR24, DHCR7, DHRS3, DIAPH2, DNMT3A, DNMT3B, DOC2A, DOC2B, DOK3, DONSON, DPYD, DPYSL3, DUSP4, DUSP5, DYNC2H1, E2F7, E2F8,
ECI2, EEF1B2, EEIG2, EFNA3, EGLN1, EGLN3, EIF4A2, ELF4, EML3, EMP1, EMP2, ENC1, ENO1, ENO2, ENTREP3, EPB41, EPB41L1, EPCAM, EPHA2, EPHB4, EPS8L2, ERAP2, EREG, ERICH1, ERO1A,
ERP44, ESPL1, ESYT2, EYA1, F12, FADS2, FAM117A, FAM117B, FAM149A, FAM162A, FAM171A1, FAM184A, FAM216A, FARSB, FASN, FBH1, FBL, FBXL19, FBXO5, FCHSD2, FDFT1, FDPS, FGD3, FGF11, FKBP11,
FKBP1A, FLII, FMNL1, FNBP1, FNDC3A, FOXA3, FOXN2, FRAT1, FUCA2, FURIN, FUT8, GALE, GALK1, GALNT3, GANC, GAPDH, GAS2, GAS2L1, GATAD1, GATD3, GBE1, GDF11, GFM2, GINM1, GIPC3,
GJB2, GLB1, GLCCI1, GLDC, GLRX, GLT1D1, GLUL, GMDS, GMFG, GNAS, GNPDA1, GNPTAB, GOLIM4, GPAT2, GPD1L, GPD2, GPM6A, GPRASP1, GPRC5D, GPX7, GRIK4, GRIN2D, GRK2, GRK3, GSPT1,
GSTCD, GSTM3, GTPBP1, HADH, HBB, HBD, HBEGF, HDAC3, HDAC7, HDAC9, HDHD5, HERPUD1, HES7, HJURP, HLA-B, HLA-DMA, HLA-DMB, HLA-DPA1, HLA-DQA1, HLA-DQB2, HLA-DRA, HLA-DRB1, HLA-DRB3, HLA-DRB5, HLA-F,
HMGA1, HMGCR, HMGCS1, HMMR, HNF1B, HNRNPA1, HOMER3, HOOK2, HPCAL1, HPSE, HRH2, HSD17B12, HSD17B7, HSD17B8, HSH2D, HSP90B1, HSPA4L, HSPA5, HSPB1, HVCN1, HYI, IDH2, IDI1, IFI16, IFITM1,
IFITM2, IFNAR2, IFTAP, IGF1, IGLL5, IGSF10, IL12RB2, IL17RB, IL23R, IL32, IL4I1, IL6R, INPP5D, INPPL1, INSIG1, INSIG2, INSR, INTS10, INTS13, IPO5, IQSEC1, IRF1, IRF4, ISY1-RAB43, ITGA4,
ITGB5, ITGB8, ITPR3, IVNS1ABP, JADE2, JAKMIP1, JCHAIN, KANK1, KAT14, KCNN3, KCNQ4, KDELR1, KDF1, KDM2B, KDM3A, KDM4B, KDM5B, KDSR, KIAA0040, KIAA0930, KIAA1586, KIAA2013, KIF1C, KIF20A, KIF23,
KIF4A, KIFC3, KISS1R, KIT, KLF11, KLF9, KPNA2, KYAT3, LAMC1, LANCL3, LAP3, LAPTM4B, LARGE2, LAX1, LDHA, LDHB, LDLR, LDLRAP1, LIMA1, LIME1, LIMK1, LIX1L, LMBR1, LMO7, LOC102724560,
LOC112694756, LPAR2, LPCAT1, LPCAT3, LPCAT4, LPXN, LRFN1, LRP12, LRP5, LRRC37A2, LRRC41, LSM11, LTBP1, LTBP4, MACC1, MACROD1, MAGED1, MAGI3, MANF, MAP2K1, MAP2K6, MAP3K21, MAP4K1, MAPK3, MAPK9,
MARCHF9, MARVELD1, MATK, MBD1, MCAM, MCC, MCUB, MED30, MEST, METTL22, MEX3A, MEX3C, MICB, MICOS10-NBL1, MLLT3, MMP11, MMP9, MMS19, MNX1, MORC1, MOV10, MPP3, MREG, MRPL23, MRPS27,
MSANTD3-TMEFF1, MSL1, MSMO1, MSRA, MTCL1, MTDH, MTSS2, MTUS1, MUSK, MVD, MYB, MYCBP2, MYCL, MYD88, MYO18B, MYO1B, MYO5B, MYO5C, MYORG, MZB1, NAP1L4, NBEAL2, NCALD, NCAPD3, NCAPG2,
NCOA3, NCS1, NCSTN, NDRG1, NDST1, NDUFA10, NDUFV2, NEDD4L, NEDD9, NEU3, NFATC2IP, NFE2L3, NFIL3, NFIX, NGLY1, NIT2, NLRC5, NLRX1, NNT, NOD2, NOL3, NOTUM, NPM3, NR2F6, NRN1,
NRROS, NSMAF, NUCKS1, NUP210, NUSAP1, OLIG1, OVOL1, P2RY8, P3H3, P4HA1, P4HA2, PABPC1, PABPC4, PACS1, PACSIN3, PAFAH1B3, PALD1, PALM2AKAP2, PARVB, PBK, PBX2, PCCA, PCCB, PCDHB11, PCM1,
PCSK6, PDE4A, PDHA1, PDIA3, PDIA5, PDIA6, PDLIM1, PDPK1, PFKFB3, PFKFB4, PFKM, PFKP, PGAM4, PGK1, PGM1, PGRMC1, PHF10, PHF19, PHF7, PHKA1, PHKB, PIGK, PIGN, PIH1D1, PIK3AP1,
PITPNC1, PITRM1, PKM, PKN3, PKP4, PLAA, PLCG1, PLCG2, PLEKHA2, PLK1, PLOD1, PLOD2, PLOD3, PLXNB1, PLXNC1, PMPCB, PPA2, PPP1R18, PPP1R2, PPP1R3B, PPP1R9B, PPP6R1, PPT2, PRC1, PRG2,
PRKCA, PRKCD, PRKD2, PRKD3, PRKX, PRPS2, PRR11, PSEN2, PSIP1, PTCH1, PTGES3, PTGR3, PTK2B, PTMA, PTP4A3, PTPN22, PTPN6, PTPN7, PTPRA, PTPRF, PTPRG, PTPRK, PTRH1, PUDP, QSOX2,
RAB11FIP5, RAB33A, RAB42, RAB4B, RAC2, RACGAP1, RAD23A, RAI1, RAI14, RALGAPA2, RAMP2, RARG, RASA3, RASA4, RB1, RBM3, RBM47, RBMX, RCOR2, RCOR3, RCSD1, RELL2, RFWD3, RGS19, RGS20,
RGS3, RHBDF2, RHOQ, RHOU, RIC1, RIMBP2, RIN1, RNF103-CHMP3, RNF122, RNF138, RNF149, RNF157, RNF167, RNF208, RNF44, RNPEP, RPL21, RPL36A, RPL37, RPRD1B, RPS12, RPS21, RPS6KA5, RRM2, RTN4RL2,
RTRAF, RUMY1, S100A9, S1PR4, SAMD1, SAMD9L, SAP30, SATB2, SC5D, SCARB1, SCD, SCLT1, SCMH1, SCN3A, SDC1, SEC14L1, SEC14L2, SEL1L, SEMA4A, SEMA7A, SEPSECS, SEPTIN8, SERBP1, SERPINE2, SERPINH1,
SFT2D1, SGK1, SH2D2A, SH2D5, SH3BP1, SH3PXD2A, SH3RF1, SHISA3, SHOX2, SKA2, SKAP2, SKIC8, SLC15A4, SLC16A14, SLC16A3, SLC17A9, SLC1A4, SLC25A1, SLC25A24, SLC27A3, SLC30A1, SLC33A2, SLC35E4, SLC37A2, SLC37A4,
SLC38A9, SLC39A8, SLC41A1, SLC4A4, SLC6A8, SLC7A2, SLCO5A1, SLIT3, SLITRK4, SLITRK5, SLX1A, SMAP1, SMAP2, SMARCA4, SMARCC1, SMARCD2, SMYD3, SNUPN, SNX9, SOAT1, SOAT2, SORBS3, SOX12, SOX4, SPC24,
SPC25, SPIB, SPINT1, SPNS1, SPTBN1, SPTBN2, SQLE, SRC, SREBF2, SRSF4, ST14, ST3GAL1, ST3GAL5, ST8SIA2, STAP2, STARD4, STAT1, STAT5A, STAT6, STBD1, STEAP3, STK10, STK32B, STK39, STRBP,
STS, SUCLG2, SULF2, SUMO2, SYNC, SYT12, SYTL3, TACC1, TAF4B, TAGLN2, TARS2, TBCD, TBKBP1, TCF7L1, TCL1A, TEAD4, TENM3, TESMIN, TFRC, THEMIS, THRAP3, TMED7, TMEM132A, TMEM132E, TMEM14C,
TNFAIP8, TNFRSF10D, TNFRSF13B, TNFRSF17, TNFRSF25, TNFRSF8, TNFSF10, TNIK, TPGS2, TPI1, TPK1, TPM4, TPST2, TRAF3IP3, TRAF5, TRAM2, TRAP1, TRAPPC9, TRERF1, TREX1, TRIM72, TRPC4AP, TRUB1, TSC22D1, TSC22D3,
TSKU, TSPAN9, TSTD1, TTC39C, TTYH1, TUBA1B, TUBB4A, TXNIP, TYRO3, UAP1, UBA2, UBE2C, UBE2E1, UBE2Q2, UBR5, UGP2, UNC13D, UNK, UQCRC2, UQCRH, UTS2R, VARS1, VASH2, VAV1, VEGFB,
VEGFC, VGLL4, VLDLR, VPS26B, VPS36, VPS37A, VPS41, VSIR, WEE1, WIPI1, WNT10A, WSB1, WWC1, YES1, YWHAH, ZBTB47, ZDHHC2, ZFP36L1, ZFYVE21, ZKSCAN3, ZMIZ1, ZMYM3, ZMYND8, ZNF318, ZNF322,
ZNF395, ZNF541, ZNF689, ZNF706, ZNF821
